Organism: Homo sapiens
Source: Harmonizome dataset Carcinogenome Chemical Perturbation Carcinogenicity Signatures
Set type: small molecule perturbation
Association: gene-small molecule perturbation associations by differential expression of gene following small molecule perturbation
Measurement: gene expression by L1000 assay

Increased expression (16):
P4HTM, ABCC5, DENND2D, STK10, SQOR, ABHD6, UBQLN2, EVL, MOK, CYCS, CXCR4, CHAC1, LPAR2, NUDT9, IKBKE, SIRT3

Decreased expression (17):
TLR4, RPS5, CCNB2, FBXL12, LDHD, TRIB3, HERPUD1, IARS2, MAPK13, ST6GALNAC2, CCNB1, CAB39, GNAS, KDM3A, RPL18, ZMIZ1, HLA-DMA

Gene set: CRCGN014_HEPG2_24H:D23
cyclohexylamine.hcl 40.2 um perturbation at 24 h in HEPG2 (Carcinogenome)
